Organism: Homo sapiens
Source: Harmonizome dataset LINCS L1000 CMAP CRISPR Knockout Consensus Signatures
Set type: gene perturbation
Association: gene-gene associations by differential expression of gene A following perturbation of gene B
Measurement: gene expression by L1000 assay

Increased expression (250):
TCTA, RHOBTB3, ZIC1, MAP7, PLA2G2A, NEAT1, PBX3, DST, RNASE1, CADM1, SLC26A3, TPD52, HMGCS1, NBPF10, SST, PTGIS, TXNDC9, REEP1, KLF6, TNNC1, RET, CNTN1, CELF2, ASCL1, ARPP19,
DHRS2, GCG, MN1, XIC, RNPS1, PLP1, CAB39, KLF9, HSD17B6, MARCHF6, MFAP5, AHCYL2, ANKRD10, CRYAB, TTC39A, EXPH5, CAPN3, PEG10, GPNMB, ABAT, SLC7A5, SLC7A11, FRS2, ETS2, MBL2,
PHLPP1, TSC22D2, GLS, DNAJA3, PCDH17, EPB41L3, ABCA8, DAPK1, SLC39A8, MEN1, ESRP1, MRPS30, WASL, HIPK3, PPP2R5E, RC3H2, AK1, SRSF1, NFASC, SUPV3L1, CLIC5, AP1S2, ZG16, SLC26A2, MCL1,
TTN, RCAN2, MT1M, PMM2, SOWAHC, HSPA2, MS4A12, KLHL41, GOLIM4, TIMP3, ADH1B, VSIG4, ETS1, LMAN1, CHP2, GAB2, EXOC5, TDO2, PCK1, CCN3, ACKR3, NKX2-1, MICAL2, MYO1D, ZWILCH,
OXA1L, PIEZO2, MAGI2, IRS2, NPEPL1, ATP7A, ATP6V1C1, KRT20, ITPRID2, SLN, SNX7, SLC4A4, THBS2, DYNLL1, C1QA, CA4, MGAT4A, NR4A2, AQP8, IFRD2, PDE4DIP, NAV2, CD177, DNAJC3, ABHD2,
C1QB, RAB7A, KANK1, TNNI2, KLF4, EIF1AX, PFN2, PHACTR2, TYRP1, MYBPC2, CD55, STK10, DPP4, PPP1R15A, RTN4, GTF2I, CALCA, DPYSL3, PTPRD, PDLIM5, BRD4, SPEN, SCARB2, PLXNA2, SLC7A8,
GNA13, AQP1, KIF1A, CD163, COL11A1, TCF21, FAM110B, NEDD4L, ATP8A1, SLC7A6, SLC19A2, FAM30A, MCM2, HACD3, SMC1A, LGALS4, ACTA1, DAAM2, FABP4, DHCR24, PMP22, CH25H, ANK2, CHRNA3, EDNRB,
CHRNA1, FABP1, DDX3X, SPTBN1, ZNF91, SLC38A1, ADCY9, CDV3, SGCE, CCT5, FOSB, ABHD3, HSPA5, SECISBP2L, KHDRBS3, STMN2, IQGAP2, FLNB, RUNX1, DNAJB6, MARCHF3, PDGFD, UBAP2L, PLEKHM1, PTPRZ1,
SPR, BCL2L2, ARCN1, SH3BP4, ZNF432, BAG2, ADAM10, SMPDL3A, CXCL14, NOTCH2NLA, HLX, POPDC3, EREG, FNBP1, UBE4A, MS4A4A, NSG1, MVP, ZEB2, KPNA4, FOXO1, RDX, TUBB4B, PTBP3, MYL2,
KTN1, CLDN8, IL1R2, ATP6V0A1, CD164, ADGRL2, SLIT2, COBLL1, IRAK1, CFTR, SGCD, CHD7, NRIP1, SPRY2, NIT1, PRRC2C, DYNC1H1, ACTB, GOLGA8A, HSPA1A, LRRC2, SLC20A1, UBR5, PPP4R3A, UGT2B17

Decreased expression (250):
CSTA GABRP MMP7 PGAM1 KRT15 KIF20A CLU AQP3 SFRP1 GRB7 RARRES1 TESC CIAO3 ELF3 KRT5 ADD3 NTS CETN2 CLEC11A CSRP3 CP NUDT11 TFPI2 JCHAIN KRT19
NELL2 G0S2 VTCN1 SLPI KRT17 CD200 SCGB2A2 LY75 BIRC3 MSLN TACSTD2 CDKN2C ZNF185 PTPRK SERPINA1 HILPDA FXYD2 EYA2 RFC5 DDAH2 MDK NME4 CRIP2 MMP1 LGALS3
KYNU SLC2A3 GNAS MAL NQO2 RPS4Y1 SRGN LY6E SCGB1D2 SORBS2 KRT13 SPINT2 NELFE SNCA TGM2 PLTP LPAR6 FABP6 MUC5AC LTF NMU MARCKSL1 FAM171A1 CSAD PLCB1
CLIC1 IL2RG CX3CL1 PAPSS1 UBR7 DAXX KCNJ16 ISYNA1 GPR65 TXNDC15 SH3BGRL MMD ARL3 CYP1B1 PCNA TM4SF4 PSMD10 SPATS2 TMT1A TIMP1 KRT14 CD48 LAMA5 ARMCX6 GJA1
VEGFA CHRDL1 CD96 SERPINB9 DDIT4 SLC5A6 ALOX5 FGB GTPBP8 TMX4 PCYOX1L BPGM CD2 RAB40B CAV2 C2CD5 DZANK1 RRS1 NRGN WFDC2 IL1RN NIBAN1 SCPEP1 MMP9 CRIP1
IGFBP2 H2AC25 RNF5 SSR4 PTGES TOB1 ID1 HLA-DOB GPX1 KLRB1 CST7 MYBL1 RCBTB2 ITM2A HSD17B8 CAMLG NPM3 MUC1 ALDH2 EIF5A MUC16 GNG11 KRT7 CCL5 SLC6A8
SNHG32 QPCT ZNF467 GRAMD1C CKAP4 PTGDS PSMB9 SLC16A4 TDP1 ADIPOQ CNPY3 FGG SLC2A4RG ANXA6 COL4A6 TBL1X TPI1 CASP10 AMIGO2 HPRT1 MMP10 GNLY SEPHS1 PITPNC1 PRAME
EIF1AY PTK2 FJX1 SKIC8 CYBA RAB33A PAMR1 LYZ TMEM243 DCXR APOBEC3G SCAND1 LTB RRAS MSMB SPARC BTG1 TNFAIP8 TRH KDM5D TMPRSS4 EFCAB11 ITGB1BP1 ANTKMT BPHL
GMDS PRDX3 ERAP2 PLAUR RAI14 CXADR ZGPAT IGFBP1 CUEDC2 COL4A5 TSPAN13 PCOLCE TCN1 CAV1 NEK2 PF4 GUK1 PSMB8 METRN NBEA NELL1 CNN1 BANK1 RGS4 PPBP
NLRP2 PITX1 S100A8 LCN2 PBX1 COX7A2L ODC1 RLIG1 PRPSAP1 PRIM1 CD3E CHMP6 PTN PLSCR3 PLIN1 MT1F CHST7 KMO CTSW TM4SF1 HGF FST POLG2 RPL13 NDUFB8

Set: FGFRL1
fibroblast growth factor receptor-like 1. The protein encoded by this gene is a member of the fibroblast growth factor receptor (FGFR) family, where amino acid sequence is highly conserved between members and throughout evolution. FGFR family members differ from one another in their ligand affinities and tissue distribution. A full-length representative protein would consist of an extracellular region, composed of three immunoglobulin-like domains, a single hydrophobic membrane-spanning segment and a cytoplasmic tyrosine kinase domain. The extracellular portion of the protein interacts with fibroblast growth factors, setting in motion a cascade of downstream signals, ultimately influencing mitogenesis and differentiation. A marked difference between this gene product and the other family members is its lack of a cytoplasmic tyrosine kinase domain. The result is a transmembrane receptor that could interact with other family members and potentially inhibit signaling. Multiple alternatively spliced transcript variants encoding the same isoform have been found for this gene. [provided by RefSeq, Jul 2008] (NCBI Entrez Gene Database, 53834)
Link: https://ncbi.nlm.nih.gov/gene/53834
